Set: Doxazosin-5 mg/kg in Water-Rat-Heart-0.25d
Species: Rattus norvegicus
Database: Enrichr library DrugMatrix
Set type: genes differentially expressed in rat or human cells and tissues after a compound
Resource: https://ntp.niehs.nih.gov/drugmatrix/

Up-regulated or higher (309):
Abcc1, Acadm, Acads, Acat1, Acox1, Acss2, Acta1, Acta2, Adra1b, Akt1, Akt2, Alas1, Alpk3, Amfr, Anapc2, Anapc5, Anxa2, Anxa5, Ap2m1, Apoo, Arl6ip5, Asxl1, Atp5mc2, Atp5mc3, Atp5mf,
Atp5pb, Atp5po, Baat, Banf1, Bola3, C1qbp, Calm2, Capn15, Cavin1, Cblb, Ccdc80, Ccn2, Ccng1, Cd36, Cd63, Cdip1, Cdv3l1, Cfl1, Chchd3, Chmp5, Chpt1, Chst10, Churc1, Cisd3, Ckm,
Clpx, Clu, Col4a1, Col6a1, Cops9, Coq3, Cox5a, Cox8b, Crat, Cryab, Cs, Csde1, Csrp3, Ctbp1, Ctsd, Cuta, Dapk1, Dars1, Dcn, Ddc, Ddit4l, Dlat, Dram2, Dsp, Dstn,
Dusp2, Dynll1, Eci3, Eef1g, Egln1, Ehd1, Emc3, Ephx2, Etfb, Ewsr1, Fabp4, Fahd2a, Fam162a, Fbxw5, Fh, Fhl1, Fkbp1a, Flna, Fndc3b, Foxa3, Fth1, Furin, Gabarap, Gadd45gip1, Gclm,
Ghdc, Git1, Gja1, Glod5, Glul, Gnao1, Gsta2, Gstp1, Guk1, Hadhb, Hand1, Hk1, Hmga2, Hmgb1, Hnrnpk, Hopx, Hrg, Hsd17b10, Hspb6, Hspb7, Hspb8, Hypk, Ifngr1, Inhbe, Irf7,
Irf9, Isg20l1, Itgb1, Jam2, Jtb, Katnbl1, Kdelr2, Klc1, Klf4, Klhl41, Lamtor1, Laptm4b, Ldha, Ldhb, Lmcd1, Lrpprc, Ltap1, Macrod1, Mag, Mapk8ip1, Mast4, Mcrip2, Mdh2, Mgp, Mif,
Mlip, Mmp14, Mpst, Mrfap1, Mrpl32, Mrps16, Mrps27, Mrps5, Mta2, Mtss1, Mtus1, Mxd4, Ndufa3, Ndufaf8, Ndufb10, Ndufb7, Ndufb8, Ndufs2, Ndufs6, Ndufs7, Ndufv2, Nedd4, Nipsnap1, Nit2, Nlgn2,
Nme2, Nnt, Nop10, Nptxr, Nudt4, Obscn, Os9, Osbpl9, P4hb, Pabir1, Pcca, Pdk2, Pecr, Perp, Pgam1, Pgap6, Pgk1, Phlda1, Phospho1, Pld2, Plec, Plekha6, Plin3, Pln, Pmpca,
Pofut2, Polr2f, Popdc2, Ppfibp1, Ppif, Ppp1ca, Ppp1cc, Ppp2r1b, Ppp4r3a, Prdx1, Prdx2, Prkag2, Prps1, Psenen, Psmc1, Psmd11, Psmd2, Psmd3, Psme1, Ptcd3, Pts, Qki, Rab6a, Rac1, Rack1,
Raly, Ran, Ranbp9, Rangrf, Retreg1, RGD1561181, RGD1564906, Rin2, Rpl10, Rpl29, Rpl32, Rpl35a, Rpl6, Rps10, Rps15, Rps17, Rps19, Rps3a, Rps5, Rps6, Rps7-ps20, Rps8, Rpsa, Rsbn1, RT1-DMb,
Rxrg, Sae1, Scn1b, Scn7a, Sdhd, Selenoh, Septin2, Serpini2, Sgta, Sh3bgr, Slain2, Slc25a3, Slc25a4, Slc4a1ap, Slpi, Smim7, Snrpel1, Snx27, Snx5, Sod1, Sorbs1, Sorbs2, Sptbn1, Sulf2, Swi5,
Tacr1, Tagln, Tcp1, Tgm2, Tgoln2, Timm10, Tmed2, Tmed9, Tmem11, Tmem50a, Tnf, Tnni3k, Tob2, Tpd52l1, Tpm1, Tpt1, Trappc6a, Tuba1b, Ucp2, Ugp2, Uqcrc2, Uqcrh, Urod, Usp38, Vdac3,
Vegfb, Vps51, Wdr13, Wsb2, Wscd1, Ybx1, Ywhae, Zfp410, Zfp638

Down-regulated or lower (291):
Irx4 Adora3 Dab2ip Cnn3 Rps11 Ipo4 Retsat Araf Mrps35 Adprhl1 Cavin2 Larp7 Ccdc47 Adamtsl4 Hadh Cavin3 Kgd4 Sparcl1 Hspa8 Ttc1 Stard7 Sars1 Rbpms2 RT1-Da Atp6v0e2
Pdk1 Kmt2b Hspa5 Akr1b1 S100a16 Pole4 Pmp22 Mpnd C13h1orf115 Prph Usp28 Mfge8 Kat2b Akr1a1 Napg Cox7a2l Hbs1l Cnot8 Mcee Cdc5l Abhd14b Mtx2 Tmem38a Ankmy2 Scoc
Acadvl Fundc1 Ddx1 Cul3 Suclg1 Decr1 Spink8 Hrc Nap1l4 Atp5f1d Rapgef5 Myadm Pdp1 Phldb1 Doc2g Htra3 Sub1 Kansl2 Mfn2 Tjp1 Sirt5 Ccnt2 Dohh Nit1 Coq10a
Eif5 Bnip3l Tbca Plaat3 Canx Galnt16 Lynx1 Bhlhe41 Arl1 Tmcc2 Agl Grpel1 Hmgn3 Dnaja2 Ndufb11 LOC100125365 Adam15 Rere Wbp2 Atp5f1c Rufy3 C20h6orf136 Tsen34 Tardbp Acsl1
Dusp11 Lsm14a Ppp1r9b Cd74 Cxxc5 Igfbp5 Arl8b Gpc1 Mybpc3 Serf2 Snw1 Id1 Mrpl16 Immt Col2a1 Ascc3 Kmt2e Taldo1 Pdlim3 Slc6a8 Cmbl Pmvk Cdc42 Maf1 Ctsh
Ltbp4 Dnlz Nexn Btbd1 Nsmaf Selenop Psma4 Rnf10 Pan3 Plekha1 Hprt1 Ndufa10l1 Ubl3 Nrep Golga4 Psma6 Acadl Mims1 Ddi2 Ank2 Herpud1 Timm23 Rtl8a Arid2 Esd
Cycs Psmd4 Txnip Pxmp2 Cdc50a Mrpl28 Lias Ctla2a Bsg Mrps9 Tsc22d4 Idh3g Fbxw11 Tns1 Plpp3 Tubb4b Ube2b Atp1b1 Ctnnal1 Mtch2 Psma1 Ngdn Card19 Nek9 Atp5mc1
Coa5 Actn2 Baz1b Id3 Pkig Rrad Gadd45a Tmem147 Sdhb Sdcbp Inpp5a Psmd13 Cox14 Mpc1 Lmod2 Cstb Mrps12 Trim63 Papss1 Rhot1 Itgb1bp2 Penk Smap2 Gars1 Gda
Pcmtd1 Mrpl41 Scp2 LOC690109 Eif3g Tpm4 Tfg Ivd Alas2 Dnpep Rbpms Cops2 Lamp1 Pcbp1 Gnb1 Bcas2 Ldb3 Mrpl42 Rpl12 RGD1563521 Med20 Pklr Dpp7 Mrps25 LOC685548
Hhatl Nfib Mrps7 Sf3b2 Phb2 Pnpla2 Zeb1 Mmp2 Fhl2 Mrpl10 Naxd Cyb5a Prodh1 Tmem126a Ccni Mrps14 Vps29 Copb2 Lamtor2 Capn7 Col6a3 Ndufb5 Racgap1 Ahdc1 Xirp1
Zfand6 Agrn Sparc Rufy1 Trim72 Hdac7 Clic2 Vegfa Adgre5 Emc2 Bicra Atp5f1a Dst Btf3 Tagln2 Phkg1 Rraga Gspt1 Mtpn Rarres2 Tspan3 Smad5 Timm8a1 Fam111a Sert1
Ywhah Rps20 Pyroxd2 Dlc1 Marchf6 Tmem80 Dync1li2 Atp6v1c1 Zfp36l1 Lrp1 Pacsin2 Tigar Nrbp2 Mylk3 Ndufa5 Pitpnb
